Gene list: BRD-A42649439_-666_MCF7_24.0_h_10.0_um
Species: Homo sapiens
Database: Harmonizome dataset LINCS L1000 CMAP Signatures of Differentially Expressed Genes for Small Molecules
Set type: small molecule perturbation
Association: gene-small molecule associations by differential expression of gene following small molecule perturbation
Measurement: gene expression by L1000 assay

Increased expression (118):
- PERP (p53 apoptosis effector related to PMP22)
- S100P (S100 calcium binding protein P)
- RARRES1 (retinoic acid receptor responder 1)
- VCL (vinculin)
- GRB7 (growth factor receptor bound protein 7)
- KRT7 (keratin 7)
- KYNU (kynureninase)
- SMAD3 (SMAD family member 3)
- IL32 (interleukin 32)
- PNMA2 (PNMA family member 2)
- H2AC6 (H2A clustered histone 6)
- SERPINB5 (serpin family B member 5)
- MAFF (MAF bZIP transcription factor F)
- YPEL5 (yippee like 5)
- GBP2 (guanylate binding protein 2)
- CCNG2 (cyclin G2)
- PDLIM5 (PDZ and LIM domain 5)
- MAOA (monoamine oxidase A)
- GPRC5A (G protein-coupled receptor class C group 5 member A)
- CLDN4 (claudin 4)
- CAMK2N1 (calcium/calmodulin dependent protein kinase II inhibitor 1)
- BHLHE41 (basic helix-loop-helix family member e41)
- AKR1C2 (aldo-keto reductase family 1 member C2)
- AKR1C1 (aldo-keto reductase family 1 member C1)
- CLTB (clathrin light chain B)
- SPOCK1 (SPARC (osteonectin), cwcv and kazal like domains proteoglycan 1)
- MMP7 (matrix metallopeptidase 7)
- H2BC21 (H2B clustered histone 21)
- NEDD9 (neural precursor cell expressed, developmentally down-regulated 9)
- ERBB3 (erb-b2 receptor tyrosine kinase 3)
- KDM3A (lysine demethylase 3A)
- KLHL24 (kelch like family member 24)
- BCAS1 (brain enriched myelin associated protein 1)
- MGLL (monoglyceride lipase)
- SAT1 (spermidine/spermine N1-acetyltransferase 1)
- FBLN1 (fibulin 1)
- RNF19B (ring finger protein 19B)
- APOD (apolipoprotein D)
- AKR1B10 (aldo-keto reductase family 1 member B10)
- DUSP6 (dual specificity phosphatase 6)
- CD59 (CD59 molecule (CD59 blood group))
- JUNB (JunB proto-oncogene, AP-1 transcription factor subunit)
- ZC3H12A (zinc finger CCCH-type containing 12A)
- RTN2 (reticulon 2)
- LXN (latexin)
- LRP10 (LDL receptor related protein 10)
- CEMIP (cell migration inducing hyaluronidase 1)
- RAP1GAP (RAP1 GTPase activating protein)
- TNFRSF21 (TNF receptor superfamily member 21)
- AKR1C3 (aldo-keto reductase family 1 member C3)
- HBP1 (HMG-box transcription factor 1)
- EGR1 (early growth response 1)
- EFNA1 (ephrin A1)
- 1060P11.3
- LBH (LBH regulator of Wnt signaling pathway)
- MYC (MYC proto-oncogene, bHLH transcription factor)
- MARCKS (myristoylated alanine rich protein kinase C substrate)
- IER5 (immediate early response 5)
- ABCC3 (ATP binding cassette subfamily C member 3)
- RAB11FIP1 (RAB11 family interacting protein 1)
- TSKU (tsukushi, small leucine rich proteoglycan)
- IFI27 (interferon alpha inducible protein 27)
- CLDN3 (claudin 3)
- RELB (RELB proto-oncogene, NF-kB subunit)
- RIN2 (Ras and Rab interactor 2)
- SOX4 (SRY-box transcription factor 4)
- PTGIS (prostaglandin I2 synthase)
- KLF4 (KLF transcription factor 4)
- RNF44 (ring finger protein 44)
- PDLIM1 (PDZ and LIM domain 1)
- SULF1 (sulfatase 1)
- AREG (amphiregulin)
- RAB9A (RAB9A, member RAS oncogene family)
- TNFSF10 (TNF superfamily member 10)
- DRAM1 (DNA damage regulated autophagy modulator 1)
- KCNN4 (potassium calcium-activated channel subfamily N member 4)
- TNIP1 (TNFAIP3 interacting protein 1)
- PLIN2 (perilipin 2)
- YBX3 (Y-box binding protein 3)
- RNASET2 (ribonuclease T2)
- DUSP5 (dual specificity phosphatase 5)
- OPTN (optineurin)
- TM4SF1 (transmembrane 4 L six family member 1)
- SIK1 (salt inducible kinase 1)
- FOSL1 (FOS like 1, AP-1 transcription factor subunit)
- MMP12 (matrix metallopeptidase 12)
- NT5E (5'-nucleotidase ecto)
- AMIGO2 (adhesion molecule with Ig like domain 2)
- SCCPDH (saccharopine dehydrogenase (putative))
- NFKBIA (NFKB inhibitor alpha)
- DUSP4 (dual specificity phosphatase 4)
- PLAT (plasminogen activator, tissue type)
- BASP1 (brain abundant membrane attached signal protein 1)
- CST1 (cystatin SN)
- MVP (major vault protein)
- PHLDA2 (pleckstrin homology like domain family A member 2)
- NAMPT (nicotinamide phosphoribosyltransferase)
- F2RL1 (F2R like trypsin receptor 1)
- SLC2A6 (solute carrier family 2 member 6)
- TNFAIP2 (TNF alpha induced protein 2)
- INAVA (innate immunity activator)
- INPP4B (inositol polyphosphate-4-phosphatase type II B)
- SINHCAF (SIN3-HDAC complex associated factor)
- OAS1 (2'-5'-oligoadenylate synthetase 1)
- KRT23 (keratin 23)
- KLF6 (KLF transcription factor 6)
- ICAM1 (intercellular adhesion molecule 1)
- H2AC25 (H2A clustered histone 25)
- ELF3 (E74 like ETS transcription factor 3)
- TIMP1 (TIMP metallopeptidase inhibitor 1)
- PLSCR3 (phospholipid scramblase 3)
- CALML5 (calmodulin like 5)
- SQSTM1 (sequestosome 1)
- ITGB4 (integrin subunit beta 4)
- BNIP3L (BCL2 interacting protein 3 like)
- CAPN2 (calpain 2)
- KRT18 (keratin 18)
- PAWR (pro-apoptotic WT1 regulator)

Decreased expression (83):
ACACB, ATAD2, AURKB, BIRC5, CCNA2, CDC25A, CDC45, CDC6, CDC7, CDCA8, CDK1, CDKN3, CENPE, CENPN, CEP55, CPE, DCP2, DLGAP5, DNAJC9, DSCC1, DTL, EPB41L4B, ESPL1, FAM111A, FANCI,
FOXM1, G0S2, GINS2, GNG11, GTSE1, H2AX, H2AZ2, HADH, HJURP, IGFBP2, KIF11, KIF14, KIF15, KIF18B, KIF23, KIF2C, KIF4A, MCM10, MELK, MKI67, MPC1, MYBL1, MYBL2, NCAPG, NCAPH,
NEK2, NUSAP1, ORC6, PBK, PHGDH, PIK3R1, PLK1, PNN, POLE2, POLR2L, PPP3CA, PRC1, PSRC1, PTTG1, REG1A, SHCBP1, SLC25A15, SMC2, SMC4, SNRNP25, SPAG5, SPDL1, SUV39H1, TACC3, TFDP1,
TMPO, TOP2A, TPX2, UBE2C, UBR7, VTCN1, ZWILCH, ZWINT
